Organism: Homo sapiens
Source: Harmonizome dataset LINCS L1000 CMAP Chemical Perturbation Consensus Signatures
Set type: small molecule perturbation
Association: gene-small molecule associations by differential expression of gene following small molecule perturbation
Measurement: gene expression by L1000 assay

Increased expression (2):
- HMOX1 (heme oxygenase 1)
- XIC (X chromosome inactivation center)

Decreased expression (4):
- UBA5 (ubiquitin like modifier activating enzyme 5)
- DPH2 (diphthamide biosynthesis 2)
- IDH3A (isocitrate dehydrogenase (NAD(+)) 3 catalytic subunit alpha)
- TMX2 (thioredoxin related transmembrane protein 2)

Set: BG-1010
